# CPC006 HCC15 6H-vorinostat-10.0

Organism: Homo sapiens
Source: Enrichr library LINCS L1000 Chem Pert
Set type: genes differentially expressed after treatment with a drug or compound
Resource: https://clue.io/

Up-regulated or higher (97):
- XIST (X inactive specific transcript)
- DNASE1L3 (deoxyribonuclease 1L3)
- CALCRL (calcitonin receptor like receptor)
- NUBP2 (NUBP iron-sulfur cluster assembly factor 2, cytosolic)
- CCNA1 (cyclin A1)
- FAM182B (family with sequence similarity 182 member B)
- CHRDL1 (chordin like 1)
- AGL (amylo-alpha-1,6-glucosidase and 4-alpha-glucanotransferase)
- DPY19L4 (dpy-19 like 4)
- PTPN12 (protein tyrosine phosphatase non-receptor type 12)
- PATJ (PATJ crumbs cell polarity complex component)
- PRY (PTPN13 like Y-linked)
- ATP6V1D (ATPase H+ transporting V1 subunit D)
- DHRS12 (dehydrogenase/reductase 12)
- ATXN10 (ataxin 10)
- ETV2 (ETS variant transcription factor 2)
- DRD1 (dopamine receptor D1)
- ADAM2 (ADAM metallopeptidase domain 2)
- AIMP1 (aminoacyl tRNA synthetase complex interacting multifunctional protein 1)
- KIF18B (kinesin family member 18B)
- JAG2 (jagged canonical Notch ligand 2)
- GOLGA1 (golgin A1)
- ZNF586 (zinc finger protein 586)
- NRSN2 (neurensin 2)
- DECR2 (2,4-dienoyl-CoA reductase 2)
- TAF7L (TATA-box binding protein associated factor 7 like)
- GZMK (granzyme K)
- ITGB4 (integrin subunit beta 4)
- CCHCR1 (coiled-coil alpha-helical rod protein 1)
- AP1S1 (adaptor related protein complex 1 subunit sigma 1)
- IFT74 (intraflagellar transport 74)
- AAK1 (AP2 associated kinase 1)
- CA5BP1 (carbonic anhydrase 5B pseudogene 1)
- APOE (apolipoprotein E)
- DDX52 (DExD-box helicase 52)
- JUND (JunD proto-oncogene, AP-1 transcription factor subunit)
- MAP3K4 (mitogen-activated protein kinase kinase kinase 4)
- BIN3 (bridging integrator 3)
- MCOLN1 (mucolipin TRP cation channel 1)
- TGFB2 (transforming growth factor beta 2)
- SEPTIN6 (septin 6)
- BBIP1 (BBSome interacting protein 1)
- PTPRC (protein tyrosine phosphatase receptor type C)
- IGHM (immunoglobulin heavy constant mu)
- ALDH7A1 (aldehyde dehydrogenase 7 family member A1)
- ARHGAP28 (Rho GTPase activating protein 28)
- CTSS (cathepsin S)
- COPS7B (COP9 signalosome subunit 7B)
- RENBP (renin binding protein)
- RELB (RELB proto-oncogene, NF-kB subunit)
- CDKN2A (cyclin dependent kinase inhibitor 2A)
- NR3C1 (nuclear receptor subfamily 3 group C member 1)
- GYS1 (glycogen synthase 1)
- COPS8 (COP9 signalosome subunit 8)
- MSX1 (msh homeobox 1)
- EPHA3 (EPH receptor A3)
- HERC6 (HECT and RLD domain containing E3 ubiquitin protein ligase family member 6)
- AURKA (aurora kinase A)
- TAF9B (TATA-box binding protein associated factor 9b)
- AZU1 (azurocidin 1)
- FERMT2 (FERM domain containing kindlin 2)
- NOTCH1 (notch receptor 1)
- POU3F2 (POU class 3 homeobox 2)
- CCNA2 (cyclin A2)
- NRIP3 (nuclear receptor interacting protein 3)
- PYCR3 (pyrroline-5-carboxylate reductase 3)
- CA12 (carbonic anhydrase 12)
- P2RY2 (purinergic receptor P2Y2)
- NR0B1 (nuclear receptor subfamily 0 group B member 1)
- KAZN (kazrin, periplakin interacting protein)
- CXCL3 (C-X-C motif chemokine ligand 3)
- BNIP3 (BCL2 interacting protein 3)
- CCL8 (C-C motif chemokine ligand 8)
- VCAM1 (vascular cell adhesion molecule 1)
- PEA15 (proliferation and apoptosis adaptor protein 15)
- PTMA (prothymosin alpha)
- IRS1 (insulin receptor substrate 1)
- FBXO24 (F-box protein 24)
- AKR1C2 (aldo-keto reductase family 1 member C2)
- IL22RA1 (interleukin 22 receptor subunit alpha 1)
- NRIP2 (nuclear receptor interacting protein 2)
- COCH (cochlin)
- CRISP1 (cysteine rich secretory protein 1)
- GNAI3 (G protein subunit alpha i3)
- NPY (neuropeptide Y)
- CLIP1 (CAP-Gly domain containing linker protein 1)
- RADX (RPA1 related single stranded DNA binding protein, X-linked)
- KHDRBS3 (KH RNA binding domain containing, signal transduction associated 3)
- IFT122 (intraflagellar transport 122)
- HLA-F-AS1 (HLA-F antisense RNA 1)
- PROS1 (protein S)
- AHCYL2 (adenosylhomocysteinase like 2)
- DNAH3 (dynein axonemal heavy chain 3)
- CLEC4A (C-type lectin domain family 4 member A)
- GTF2H3 (general transcription factor IIH subunit 3)
- DBH (dopamine beta-hydroxylase)
- NEU2 (neuraminidase 2)

Down-regulated or lower (87):
- ALX3 (ALX homeobox 3)
- ZNF783 (zinc finger protein 783)
- CCNF (cyclin F)
- TRMT5 (tRNA methyltransferase 5)
- PCM1 (pericentriolar material 1)
- NUSAP1 (nucleolar and spindle associated protein 1)
- EPHA3 (EPH receptor A3)
- CISD1 (CDGSH iron sulfur domain 1)
- GNPDA1 (glucosamine-6-phosphate deaminase 1)
- CD244 (CD244 molecule)
- LYRM1 (LYR motif containing 1)
- C11ORF48
- ADA (adenosine deaminase)
- CRHR1 (corticotropin releasing hormone receptor 1)
- PPP1R15A (protein phosphatase 1 regulatory subunit 15A)
- AGER (advanced glycosylation end-product specific receptor)
- B3GALT1 (beta-1,3-galactosyltransferase 1)
- HLA-DRB6 (major histocompatibility complex, class II, DR beta 6 (pseudogene))
- ZNF821 (zinc finger protein 821)
- GABRR2 (gamma-aminobutyric acid type A receptor subunit rho2)
- ARID5B (AT-rich interaction domain 5B)
- DMAC2L (distal membrane arm assembly component 2 like)
- SGCB (sarcoglycan beta)
- JMJD6 (jumonji domain containing 6, arginine demethylase and lysine hydroxylase)
- EIF1AX (eukaryotic translation initiation factor 1A X-linked)
- AKR1C1 (aldo-keto reductase family 1 member C1)
- CLTC (clathrin heavy chain)
- PRB1 (proline rich protein BstNI subfamily 1)
- TSPAN3 (tetraspanin 3)
- ACVR1 (activin A receptor type 1)
- ZC2HC1C (zinc finger C2HC-type containing 1C)
- COA1 (cytochrome c oxidase assembly factor 1)
- BMP5 (bone morphogenetic protein 5)
- IFNA2 (interferon alpha 2)
- DPYD (dihydropyrimidine dehydrogenase)
- ABCC8 (ATP binding cassette subfamily C member 8)
- FGFR2 (fibroblast growth factor receptor 2)
- HBB (hemoglobin subunit beta)
- ABHD2 (abhydrolase domain containing 2, acylglycerol lipase)
- ABCC6 (ATP binding cassette subfamily C member 6)
- DPYSL3 (dihydropyrimidinase like 3)
- FXYD7 (FXYD domain containing ion transport regulator 7)
- DNAJC4 (DnaJ heat shock protein family (Hsp40) member C4)
- SH3BP5 (SH3 domain binding protein 5)
- TCERG1 (transcription elongation regulator 1)
- ERAP1 (endoplasmic reticulum aminopeptidase 1)
- BBIP1 (BBSome interacting protein 1)
- ARHGAP25 (Rho GTPase activating protein 25)
- GPHN (gephyrin)
- ERLIN1 (ER lipid raft associated 1)
- HHEX (hematopoietically expressed homeobox)
- PRR15L (proline rich 15 like)
- CTRL (chymotrypsin like)
- BHLHE40 (basic helix-loop-helix family member e40)
- AIMP2 (aminoacyl tRNA synthetase complex interacting multifunctional protein 2)
- CD84 (CD84 molecule)
- BCR (BCR activator of RhoGEF and GTPase)
- BAD (BCL2 associated agonist of cell death)
- KCNA6 (potassium voltage-gated channel subfamily A member 6)
- CMKLR1 (chemerin chemokine-like receptor 1)
- PRDX6 (peroxiredoxin 6)
- HFE (homeostatic iron regulator)
- DUX1 (double homeobox 1)
- AP1M2 (adaptor related protein complex 1 subunit mu 2)
- CRHR2 (corticotropin releasing hormone receptor 2)
- CSPG5 (chondroitin sulfate proteoglycan 5)
- RFX5 (regulatory factor X5)
- HIPK2 (homeodomain interacting protein kinase 2)
- LMX1B (LIM homeobox transcription factor 1 beta)
- SLC25A13 (solute carrier family 25 member 13)
- FAT1 (FAT atypical cadherin 1)
- ACTR2 (actin related protein 2)
- OXA1L (OXA1L mitochondrial inner membrane insertase)
- BMP4 (bone morphogenetic protein 4)
- GFI1B (growth factor independent 1B transcriptional repressor)
- WDR83OS (WD repeat domain 83 opposite strand)
- GPAA1 (glycosylphosphatidylinositol anchor attachment 1)
- CDHR1 (cadherin related family member 1)
- SGF29 (SAGA complex associated factor 29)
- CUL9 (cullin 9)
- HEG1 (heart development protein with EGF like domains 1)
- AASDHPPT (aminoadipate-semialdehyde dehydrogenase-phosphopantetheinyl transferase)
- GNG11 (G protein subunit gamma 11)
- HS6ST1 (heparan sulfate 6-O-sulfotransferase 1)
- USP14 (ubiquitin specific peptidase 14)
- ACTR5 (actin related protein 5)
- ADD3 (adducin 3)
